Organism: Mus musculus
Source: KEA3, kinase perturbations GEO library
Content: genes that change after a single kinase is perturbed (GEO study)

Genes (237):
Col1a2, Colec12, Rabl3, Palld, Zfp770, Arrdc3, Ctsk, Or2w1, C18ORF32, C12ORF73, Dcaf8, Taf9b, Rfc5, Chek1, Actc1, Tafa1, Hspb8, Plin2, H2bc15, Col1a1, Kcne2, Gli2, Iars1, C2ORF40, L2hgdh,
Osr2, Phex, Gjb2, Atf6, Folr1, Gpd2, Mrpl3, Fam162b, C8ORF4, ZNF3, Lsm12, Lclat1, Hsd17b7, Spred2, Chst15, Cmip, Ptpa, Or2h2, Rpl10, UGT1A4, Brms1, Dusp16, Praf2, Cadps, Snw1,
RNF113A, Pcgf6, Mastl, Ttr, Ccl11, HIST2H2BF, Ifit2, Dmp1, Nkd1, Psca, Krt17, U2af2, Cbfa2t2, Tulp4, Ric8b, MAGEA11, Ibsp, ZNF799, Dpysl2, Ikzf5, Zbtb20, Abhd15, Parp8, Tagln, Mtfr1,
Pdcd6ip, C5ORF34, Trim59, Cyb5d1, Rpl6, Pdcl, Prmt1, Eme1, Ndufa7, Or9g4, 4833439L19Rik, Glud1, Nsmaf, Rnase13, Eogt, Ddb1, Zfp41, P4ha2, Samd9l, Efna1, Or6y1, Krt27, Tmod2, H2bc4, Sco2,
Ntaq1, Aph1a, KIAA1279, Snx13, Vasn, Gpr15, Zcchc24, Kitl, Alg6, Ubr7, Nt5c2, Pi4k2b, Gmppa, Acta2, Gabrp, Prdx2, Iffo2, Mos, Ufsp1, Cmtm4, Cks2, Or11h6, Cep78, Tmem192, Shox2,
C1ORF65, Lhfpl5, Vcp, LTO1, Zfp637, Msi2, Slc35b4, Acaca, Npy, Smg5, Nek7, Prkab1, Slc17a5, Spry2, Rabif, Nxpe2, Kat5, Lipm, Casd1, Gmcl1, Sec61b, Dusp10, Trps1, Mpzl1, Usp10,
Lyrm7, Nabp2, Ednra, Scn1b, Rab2b, Snx24, Rnase11, Ppp4r1, Pcdhb7, Pcdhgb7, Gmfb, Pcdhb16, Grb10, Zar1l, Kera, Csnk2a2, Ap5b1, Ca10, Snap23, Aqp1, Zfp551, Pja1, Micu1, Mipol1, Leprot,
Cripto, Sertad4, Setd7, Uqcc1, Clptm1l, Drc8, Glb1, C6ORF62, Aagab, Cby1, Lrrc10b, Pcdhgb5, Cdk10, Gnaq, Abcg2, Mpi, Spp1, Sumo1, Lpgat1, Grhl2, Tfpt, Polr3c, Lasp1, Prag1, Rragb,
Ccnj, Nfu1, Lcat, Ist1, Dynlrb2, Cnn2, Pcdhga2, Pdcd5, Sfrp4, Ptch1, Usp49, Rassf8, Ippk, Plxna2, Trappc3, Apcdd1, Zkscan7, Map3k2, Mad2l1bp, Lypd3, Gabrb3, Mapk14, Tex38, Morn5, Rab5b,
Inpp5k, Gpr21, Arhgdia, Zfp536, Tcf7l2, Fgf9, Ipo9, Clcn5, Or51b4, Arl6ip6, Arl6ip1, Otud6a

Set: MAP3K1 KNOCKOUT MOUSE GSE39240 SAMPLE 1998
